AB-71-VZ28_10uM
Homo sapiens, Harmonizome dataset NIBR DRUG-seq U2OS MoA Box Gene Expression Profiles

Dose=10uM, Albuterol, beta2-Adrenoceptor Agonists targeting ADRB2 (Novartis, 2083)

Link: https://pubchem.ncbi.nlm.nih.gov/compound/2083
Set type: drug perturbation
Association: gene-drug perturbation associations by differential expression of gene following drug perturbation
Measurement: gene expression by RNA-seq

Increased expression (33):
RPL31, GAPDH, STOML2, PFN1, PKIG, RHOG, PPDPF, COPZ1, CSNK2B, RPS15, LPA, MLF2, DEFB115, EIF5AL1, PRRX2, GRINA, LSM7, LGALS3BP, PSMA7, RPS7, SNRPB, NME1, RPL37A, UCK2, TRAP1,
TINAGL1, ATOX1, PEF1, CDC20, FKBP1A, ATP5PF, IMPDH2, MYL12B

Decreased expression (7):
RPS12, ATP6AP1, PKM, APPBP2, RPL35, NME1-NME2, CLIC4
